BRD-K69406317_-666_A375_6.0_h_10.0_um
Homo sapiens, Harmonizome dataset LINCS L1000 CMAP Signatures of Differentially Expressed Genes for Small Molecules

Set type: small molecule perturbation
Association: gene-small molecule associations by differential expression of gene following small molecule perturbation
Measurement: gene expression by L1000 assay

Increased expression (16):
ACKR3, ARHGEF2, ATF3, BMP2, C6orf62, CBS, CFD, DDIT4, DNAJB9, HERPUD1, HMOX1, HSPA5, HYOU1, INSIG1, PCK2, XBP1

Decreased expression (1):
1060P11.3
